# CPC006 OV7 6H-(e)-capsaicin-160.0

Organism: Homo sapiens
Source: Enrichr library LINCS L1000 Chem Pert
Set type: genes differentially expressed after treatment with a drug or compound
Resource: https://clue.io/

Up-regulated or higher (80):
PNLIPRP2 ACTL7A NRG1 TAF7L PMAIP1 OXA1L FKBP1A CGREF1 DICER1 CDC14B RMC1 NEU2 NPBWR2 LOC220594 LINS1 IDH1 DPT HTR5A MYBL2 DKFZP434A062 HAGH FZD2 EPS8 SMYD3 GRK6
AFF1 GPR65 DNAJC9 NALF2 APEH HAVCR1 EIF3A EPAS1 DENR LOX KLHL26 DKK3 DTNA HTR3A KRT31 IGFBP1 IL27RA CD80 PMP22 ATP6V1E1 ZKSCAN5 ADSL LIN7A HES1 CYLD
CD27 CLEC16A ITGB3 NPAS1 NPM3 NR2F6 UTP25 MAGEB2 IDH2 CCHCR1 KCNMA1 ITPK1 LHFPL6 ELK4 IDUA ST3GAL6 CDKN1C PLEKHH3 ALMS1 RARB NPM1 DLEC1 CDK6 BIN3 COCH
EFCAB11 GALR2 NFIB ZNF329 SYNRG

Down-regulated or lower (52):
OAZ2, RPAP1, METTL4, ZSCAN16, PPID, ZFAND5, FPGS, PPFIBP2, RAB27A, BRAP, NOC2L, ADAM17, INF2, CEP72, CREB3L1, ING1, NRP1, B9D2, CASP6, ASPN, HCN2, GRM1, ACTL6B, APRT, WASF3,
CTDP1, AICDA, EHD2, HBB, ATP8A1, CD47, COMT, RRP1B, ZNF10, ERBB3, JUN, ZNF83, CTDSP1, LOC100170939, IARS2, SLCO5A1, ACKR1, IQCH, ARPC4, ZNF862, ARTN, SMAD3, PPP2R5A, ADAP1, PRKAR1A,
KCND3, ZNF821
